Organism: Homo sapiens
Source: Harmonizome dataset CMAP Signatures of Differentially Expressed Genes for Small Molecules
Set type: small molecule perturbation
Association: gene-small molecule associations by differential expression of gene following small molecule perturbation
Measurement: gene expression by microarray

Increased expression (100):
- ADGRF5 (adhesion G protein-coupled receptor F5)
- AKR1C2 (aldo-keto reductase family 1 member C2)
- ANGEL2 (angel homolog 2)
- ANGPTL4 (angiopoietin like 4)
- ARC (activity regulated cytoskeleton associated protein)
- ARHGAP26 (Rho GTPase activating protein 26)
- ARHGEF2 (Rho/Rac guanine nucleotide exchange factor 2)
- ARL14 (ARF like GTPase 14)
- ARSA (arylsulfatase A)
- ASB1 (ankyrin repeat and SOCS box containing 1)
- ATF3 (activating transcription factor 3)
- BAMBI (BMP and activin membrane bound inhibitor)
- BCL6 (BCL6 transcription repressor)
- BEX1 (brain expressed X-linked 1)
- BRD2 (bromodomain containing 2)
- C1orf116 (chromosome 1 open reading frame 116)
- CDC14A (cell division cycle 14A)
- CDC42EP3 (CDC42 effector protein 3)
- CDKN1C (cyclin dependent kinase inhibitor 1C)
- CHAC1 (ChaC glutathione specific gamma-glutamylcyclotransferase 1)
- CITED2 (Cbp/p300 interacting transactivator with ED-rich tail 2)
- CPEB3 (cytoplasmic polyadenylation element binding protein 3)
- CXCL1 (C-X-C motif chemokine ligand 1)
- CXCL2 (C-X-C motif chemokine ligand 2)
- DCAF11 (DDB1 and CUL4 associated factor 11)
- DDIT3 (DNA damage inducible transcript 3)
- DDIT4 (DNA damage inducible transcript 4)
- DNAJB9 (DnaJ heat shock protein family (Hsp40) member B9)
- DTNA (dystrobrevin alpha)
- DUSP1 (dual specificity phosphatase 1)
- DUSP10 (dual specificity phosphatase 10)
- EGFL7 (EGF like domain multiple 7)
- EGR1 (early growth response 1)
- EGR2 (early growth response 2)
- ELF3 (E74 like ETS transcription factor 3)
- ETV6 (ETS variant transcription factor 6)
- EYA4 (EYA transcriptional coactivator and phosphatase 4)
- FOS (Fos proto-oncogene, AP-1 transcription factor subunit)
- GADD45B (growth arrest and DNA damage inducible beta)
- GAS1 (growth arrest specific 1)
- GREM1 (gremlin 1, DAN family BMP antagonist)
- GSPT1 (G1 to S phase transition 1)
- H3C2 (H3 clustered histone 2)
- HERC5 (HECT and RLD domain containing E3 ubiquitin protein ligase 5)
- HERC6 (HECT and RLD domain containing E3 ubiquitin protein ligase family member 6)
- HERPUD1 (homocysteine inducible ER protein with ubiquitin like domain 1)
- HMOX1 (heme oxygenase 1)
- HSF1 (heat shock transcription factor 1)
- IFIH1 (interferon induced with helicase C domain 1)
- IFIT1 (interferon induced protein with tetratricopeptide repeats 1)
- IFIT2 (interferon induced protein with tetratricopeptide repeats 2)
- IFIT3 (interferon induced protein with tetratricopeptide repeats 3)
- IFT54 (intraflagellar transport 54)
- IKZF5 (IKAROS family zinc finger 5)
- IL6 (interleukin 6)
- JAK2 (Janus kinase 2)
- JUN (Jun proto-oncogene, AP-1 transcription factor subunit)
- KDM6A (lysine demethylase 6A)
- KLF4 (KLF transcription factor 4)
- KLF6 (KLF transcription factor 6)
- KRT17 (keratin 17)
- LOC284244
- MAP3K8 (mitogen-activated protein kinase kinase kinase 8)
- MT1E (metallothionein 1E)
- MT1F (metallothionein 1F)
- MT1M (metallothionein 1M)
- MT1X (metallothionein 1X)
- NEDD9 (neural precursor cell expressed, developmentally down-regulated 9)
- NF1 (neurofibromin 1)
- NFIL3 (nuclear factor, interleukin 3 regulated)
- NOL4 (nucleolar protein 4)
- NR4A2 (nuclear receptor subfamily 4 group A member 2)
- OAS1 (2'-5'-oligoadenylate synthetase 1)
- OASL (2'-5'-oligoadenylate synthetase like)
- PBOV1 (prostate and breast cancer overexpressed 1)
- PIM1 (Pim-1 proto-oncogene, serine/threonine kinase)
- PLA2G4A (phospholipase A2 group IVA)
- PLEKHF1 (pleckstrin homology and FYVE domain containing 1)
- PMAIP1 (phorbol-12-myristate-13-acetate-induced protein 1)
- PPP1R15A (protein phosphatase 1 regulatory subunit 15A)
- PTGER4 (prostaglandin E receptor 4)
- PTGS2 (prostaglandin-endoperoxide synthase 2)
- RND1 (Rho family GTPase 1)
- RPH3AL (rabphilin 3A like (without C2 domains))
- RPL23AP32 (ribosomal protein L23a pseudogene 32)
- RUNX1 (RUNX family transcription factor 1)
- SAT1 (spermidine/spermine N1-acetyltransferase 1)
- SELENOP (selenoprotein P)
- SLC30A1 (solute carrier family 30 member 1)
- STOML1 (stomatin like 1)
- SVIL (supervillin)
- TAPBP (TAP binding protein)
- TENT5A (terminal nucleotidyltransferase 5A)
- WSB1 (WD repeat and SOCS box containing 1)
- ZC2HC1C (zinc finger C2HC-type containing 1C)
- ZC3HAV1 (zinc finger CCCH-type containing, antiviral 1)
- ZFP36 (ZFP36 zinc finger CCCH-type)
- ZFP36L2 (ZFP36 like 2 zinc finger CCCH-type)
- ZNF467 (zinc finger protein 467)
- ZNF75D (zinc finger protein 75D)

Decreased expression (94):
- ALB (albumin)
- ALG12 (ALG12 alpha-1,6-mannosyltransferase)
- ALOX5AP (arachidonate 5-lipoxygenase activating protein)
- ALPK1 (alpha kinase 1)
- ANKFY1 (ankyrin repeat and FYVE domain containing 1)
- ANOS1 (anosmin 1)
- ARPIN (actin related protein 2/3 complex inhibitor)
- ASTN1 (astrotactin 1)
- BAG4 (BAG cochaperone 4)
- CAND2 (cullin associated and neddylation dissociated 2 (putative))
- CD72 (CD72 molecule)
- CDH10 (cadherin 10)
- CGA (glycoprotein hormones, alpha polypeptide)
- CIDEB (cell death inducing DFFA like effector b)
- CNGB3 (cyclic nucleotide gated channel subunit beta 3)
- CSF1R (colony stimulating factor 1 receptor)
- DAGLA (diacylglycerol lipase alpha)
- DDN (dendrin)
- EHF (ETS homologous factor)
- ERN2 (endoplasmic reticulum to nucleus signaling 2)
- FAM120C (family with sequence similarity 120 member C)
- FAM131B (family with sequence similarity 131 member B)
- FGF6 (fibroblast growth factor 6)
- FLJ21369
- FOXRED2 (FAD dependent oxidoreductase domain containing 2)
- FRMPD1 (FERM and PDZ domain containing 1)
- GADD45G (growth arrest and DNA damage inducible gamma)
- GMPR (guanosine monophosphate reductase)
- GPRASP3 (G protein-coupled receptor associated sorting protein family member 3)
- GSTA3 (glutathione S-transferase alpha 3)
- HPR (haptoglobin-related protein)
- ICOS (inducible T cell costimulator)
- IL1RAPL2 (interleukin 1 receptor accessory protein like 2)
- KRT33A (keratin 33A)
- KRT8P12 (keratin 8 pseudogene 12)
- KRTAP1-3 (keratin associated protein 1-3)
- LAMC3 (laminin subunit gamma 3)
- LBX1 (ladybird homeobox 1)
- LIG4 (DNA ligase 4)
- LINC00597 (long independently transcribed non-coding RNA 597)
- LOC100129648
- LOC100272216
- LOC202181
- MBTD1 (mbt domain containing 1)
- MFHAS1 (multifunctional ROCO family signaling regulator 1)
- MFSD12 (major facilitator superfamily domain containing 12)
- MRNIP (MRN complex interacting protein)
- MTA2 (metastasis associated 1 family member 2)
- MYH15 (myosin heavy chain 15)
- NDUFAF5 (NADH:ubiquinone oxidoreductase complex assembly factor 5)
- NEUROD4 (neuronal differentiation 4)
- NR1H4 (nuclear receptor subfamily 1 group H member 4)
- NRN1 (neuritin 1)
- NT5M (5',3'-nucleotidase, mitochondrial)
- NTF3 (neurotrophin 3)
- OR1G1 (olfactory receptor family 1 subfamily G member 1)
- OSMR (oncostatin M receptor)
- PAIP2B (poly(A) binding protein interacting protein 2B)
- PCDHB13 (protocadherin beta 13)
- PDE12 (phosphodiesterase 12)
- PDE8B (phosphodiesterase 8B)
- PLA2G2A (phospholipase A2 group IIA)
- PRB3 (proline rich protein BstNI subfamily 3)
- PRM2 (protamine 2)
- PSORS1C1 (psoriasis susceptibility 1 candidate 1)
- PTTG2 (pituitary tumor-transforming 2)
- RABL6 (RAB, member RAS oncogene family like 6)
- RGR (retinal G protein coupled receptor)
- RIBC2 (RIB43A domain with coiled-coils 2)
- RIMBP2 (RIMS binding protein 2)
- RNF39 (ring finger protein 39)
- RUNDC3B (RUN domain containing 3B)
- SAYSD1 (SAYSVFN motif domain containing 1)
- SCARA3 (scavenger receptor class A member 3)
- SCD5 (stearoyl-CoA desaturase 5)
- SCN1B (sodium voltage-gated channel beta subunit 1)
- SDC3 (syndecan 3)
- SFRP5 (secreted frizzled related protein 5)
- SLC9A3 (solute carrier family 9 member A3)
- SLN (sarcolipin)
- SREK1IP1 (SREK1 interacting protein 1)
- SULT1B1 (sulfotransferase family 1B member 1)
- TGFBI (transforming growth factor beta induced)
- TGFBR3 (transforming growth factor beta receptor 3)
- THRAP3 (thyroid hormone receptor associated protein 3)
- TRAPPC13 (trafficking protein particle complex subunit 13)
- TSPAN2 (tetraspanin 2)
- WDR91 (WD repeat domain 91)
- ZNF137P (zinc finger protein 137, pseudogene)
- ZNF254 (zinc finger protein 254)
- ZNF286A (zinc finger protein 286A)
- ZNF442 (zinc finger protein 442)
- ZNF529 (zinc finger protein 529)
- ZNF770 (zinc finger protein 770)

Set: vanoxerine-4641
